Organism: Homo sapiens
Source: Harmonizome dataset Tahoe Therapeutics Tahoe 100M Perturbation Atlas
Set type: drug perturbation
Association: gene-drug perturbation associations by differential expression of gene following drug perturbation
Measurement: gene expression by RNA-seq

Increased expression (100):
- MED13L (mediator complex subunit 13L)
- PRELID2 (PRELI domain containing 2)
- HSP90AB1 (heat shock protein 90 alpha family class B member 1)
- TMSB4X (thymosin beta 4 X-linked)
- HNRNPA1 (heterogeneous nuclear ribonucleoprotein A1)
- GBE1 (1,4-alpha-glucan branching enzyme 1)
- BTBD3 (BTB domain containing 3)
- TOP2A (DNA topoisomerase II alpha)
- RPL3 (ribosomal protein L3)
- ZNF292 (zinc finger protein 292)
- PDGFC (platelet derived growth factor C)
- CAMTA1 (calmodulin binding transcription activator 1)
- QKI (QKI, KH domain containing RNA binding)
- NAMPT (nicotinamide phosphoribosyltransferase)
- ZEB1 (zinc finger E-box binding homeobox 1)
- BNIP3 (BCL2 interacting protein 3)
- NPM1 (nucleophosmin 1)
- ZNF608 (zinc finger protein 608)
- CENPF (centromere protein F)
- GSE1 (Gse1 coiled-coil protein)
- USP9X (ubiquitin specific peptidase 9 X-linked)
- NFIB (nuclear factor I B)
- MKLN1 (muskelin 1)
- OGA (O-GlcNAcase)
- H1-4 (H1.4 linker histone, cluster member)
- EGLN1 (egl-9 family hypoxia inducible factor 1)
- MYH9 (myosin heavy chain 9)
- RAD21 (RAD21 cohesin complex component)
- HMGB2 (high mobility group box 2)
- RPL4 (ribosomal protein L4)
- PPFIBP1 (PPFIB scaffold protein 1)
- PIAS2 (protein inhibitor of activated STAT 2)
- SBF2 (SET binding factor 2)
- ITGAV (integrin subunit alpha V)
- RBM33 (RNA binding motif protein 33)
- KMT2C (lysine methyltransferase 2C)
- SEPTIN7 (septin 7)
- TNKS (tankyrase)
- DIPK2A (divergent protein kinase domain 2A)
- FAM168A (family with sequence similarity 168 member A)
- PNISR (PNN interacting serine and arginine rich protein)
- PHF3 (PHD finger protein 3)
- DDIT4 (DNA damage inducible transcript 4)
- TRPM7 (transient receptor potential cation channel subfamily M member 7)
- SRRM2 (serine/arginine repetitive matrix 2)
- SPPL3 (signal peptide peptidase like 3)
- FNIP1 (folliculin interacting protein 1)
- ID2 (inhibitor of DNA binding 2)
- SET (SET nuclear proto-oncogene)
- MXI1 (MAX interactor 1, dimerization protein)
- TM9SF3 (transmembrane 9 superfamily member 3)
- MATR3 (matrin 3)
- LRP12 (LDL receptor related protein 12)
- ECT2 (epithelial cell transforming 2)
- CKAP5 (cytoskeleton associated protein 5)
- PICALM (phosphatidylinositol binding clathrin assembly protein)
- GPC6 (glypican 6)
- HNRNPM (heterogeneous nuclear ribonucleoprotein M)
- VEGFA (vascular endothelial growth factor A)
- GIGYF2 (GRB10 interacting GYF protein 2)
- INSIG2 (insulin induced gene 2)
- HIF1A (hypoxia inducible factor 1 subunit alpha)
- KTN1 (kinectin 1)
- MYEF2 (myelin expression factor 2)
- RAD23B (RAD23 nucleotide excision repair protein B)
- PIK3R1 (phosphoinositide-3-kinase regulatory subunit 1)
- VPS41 (VPS41 subunit of HOPS complex)
- ENAH (ENAH actin regulator)
- USP3 (ubiquitin specific peptidase 3)
- TOP2B (DNA topoisomerase II beta)
- SPAG5 (sperm associated antigen 5)
- FAR1 (fatty acyl-CoA reductase 1)
- FGFR2 (fibroblast growth factor receptor 2)
- DNAJC5 (DnaJ heat shock protein family (Hsp40) member C5)
- BTAF1 (B-TFIID TATA-box binding protein associated factor 1)
- EXOC4 (exocyst complex component 4)
- TNIP1 (TNFAIP3 interacting protein 1)
- NUP58 (nucleoporin 58)
- ANLN (anillin, actin binding protein)
- EEF2 (eukaryotic translation elongation factor 2)
- SREK1 (splicing regulatory glutamic acid and lysine rich protein 1)
- CABIN1 (calcineurin binding protein 1)
- PDS5B (PDS5 cohesin associated factor B)
- MB21D2 (Mab-21 domain containing 2)
- CPNE8 (copine 8)
- ANKRD12 (ankyrin repeat domain 12)
- YEATS2 (YEATS domain containing 2)
- MANBA (mannosidase beta)
- TPD52 (tumor protein D52)
- CD164 (CD164 molecule)
- NUMA1 (nuclear mitotic apparatus protein 1)
- AVL9 (AVL9 cell migration associated)
- CDK19 (cyclin dependent kinase 19)
- ATP11B (ATPase phospholipid transporting 11B (putative))
- ARRDC3 (arrestin domain containing 3)
- ENO1 (enolase 1)
- SMAP1 (small ArfGAP 1)
- HNRNPH3 (heterogeneous nuclear ribonucleoprotein H3)
- FBXL5 (F-box and leucine rich repeat protein 5)
- ADM (adrenomedullin)

Decreased expression (100):
- GAPDH (glyceraldehyde-3-phosphate dehydrogenase)
- MEST (mesoderm specific transcript)
- FTL (ferritin light chain)
- HMGA2 (high mobility group AT-hook 2)
- SEPTIN11 (septin 11)
- VIM (vimentin)
- NDRG1 (N-myc downstream regulated 1)
- MGP (matrix Gla protein)
- JMJD1C (jumonji domain containing 1C)
- MAP1B (microtubule associated protein 1B)
- IER3 (immediate early response 3)
- RPS6 (ribosomal protein S6)
- HSP90AA1 (heat shock protein 90 alpha family class A member 1)
- RPLP1 (ribosomal protein lateral stalk subunit P1)
- TRIO (trio Rho guanine nucleotide exchange factor)
- EGR1 (early growth response 1)
- GMDS (GDP-mannose 4,6-dehydratase)
- RANBP17 (RAN binding protein 17)
- KAZN (kazrin, periplakin interacting protein)
- ACTG1 (actin gamma 1)
- TPK1 (thiamin pyrophosphokinase 1)
- DLG1 (discs large MAGUK scaffold protein 1)
- CANX (calnexin)
- STXBP5 (syntaxin binding protein 5)
- TULP4 (TUB like protein 4)
- IMMP2L (inner mitochondrial membrane peptidase subunit 2)
- RPS8 (ribosomal protein S8)
- MTHFD1L (methylenetetrahydrofolate dehydrogenase (NADP+ dependent) 1 like)
- TEAD1 (TEA domain transcription factor 1)
- KDM5B (lysine demethylase 5B)
- HSPA5 (heat shock protein family A (Hsp70) member 5)
- MT2A (metallothionein 2A)
- RSU1 (Ras suppressor protein 1)
- VPS13B (vacuolar protein sorting 13 homolog B)
- NFAT5 (nuclear factor of activated T cells 5)
- ZBTB20 (zinc finger and BTB domain containing 20)
- MTDH (metadherin)
- FBXO11 (F-box protein 11)
- RPL35A (ribosomal protein L35a)
- FBXL7 (F-box and leucine rich repeat protein 7)
- SOX4 (SRY-box transcription factor 4)
- ASH1L (ASH1 like histone lysine methyltransferase)
- CD55 (CD55 molecule (Cromer blood group))
- HMGB1 (high mobility group box 1)
- FGFR1 (fibroblast growth factor receptor 1)
- TCF12 (transcription factor 12)
- ZFP36L1 (ZFP36 like 1 zinc finger CCCH-type)
- RPS29 (ribosomal protein S29)
- E2F3 (E2F transcription factor 3)
- TPT1 (tumor protein, translationally-controlled 1)
- VCL (vinculin)
- MSRB3 (methionine sulfoxide reductase B3)
- LDHA (lactate dehydrogenase A)
- IARS1 (isoleucyl-tRNA synthetase 1)
- ARID4B (AT-rich interaction domain 4B)
- BPTF (bromodomain PHD finger transcription factor)
- INTS6 (integrator complex subunit 6)
- NF1 (neurofibromin 1)
- AP3B1 (adaptor related protein complex 3 subunit beta 1)
- SOS1 (SOS Ras/Rac guanine nucleotide exchange factor 1)
- HERC4 (HECT and RLD domain containing E3 ubiquitin protein ligase 4)
- PDE4D (phosphodiesterase 4D)
- UBE3C (ubiquitin protein ligase E3C)
- COL1A2 (collagen type I alpha 2 chain)
- ANKHD1 (ankyrin repeat and KH domain containing 1)
- TTC3 (tetratricopeptide repeat domain 3)
- NDUFAF2 (NADH:ubiquinone oxidoreductase complex assembly factor 2)
- ATP11A (ATPase phospholipid transporting 11A)
- CDK13 (cyclin dependent kinase 13)
- S100A10 (S100 calcium binding protein A10)
- TBCA (tubulin folding cofactor A)
- HOOK3 (hook microtubule tethering protein 3)
- RPS23 (ribosomal protein S23)
- HMGA1 (high mobility group AT-hook 1)
- RAPGEF6 (Rap guanine nucleotide exchange factor 6)
- CCNI (cyclin I)
- HSPB1 (heat shock protein family B (small) member 1)
- RPS25 (ribosomal protein S25)
- SLC38A2 (solute carrier family 38 member 2)
- EIF1 (eukaryotic translation initiation factor 1)
- RPL28 (ribosomal protein L28)
- COG5 (component of oligomeric golgi complex 5)
- RPLP0 (ribosomal protein lateral stalk subunit P0)
- RALY (RALY heterogeneous nuclear ribonucleoprotein)
- ZC3HAV1 (zinc finger CCCH-type containing, antiviral 1)
- YWHAE (tyrosine 3-monooxygenase/tryptophan 5-monooxygenase activation protein epsilon)
- CADM2 (cell adhesion molecule 2)
- GNAS (GNAS complex locus)
- PARD3 (par-3 family cell polarity regulator)
- RPL38 (ribosomal protein L38)
- ZMYND8 (zinc finger MYND-type containing 8)
- NAP1L4 (nucleosome assembly protein 1 like 4)
- FTH1 (ferritin heavy chain 1)
- CTBP2 (C-terminal binding protein 2)
- RPS13 (ribosomal protein S13)
- EIF4G3 (eukaryotic translation initiation factor 4 gamma 3)
- FBXW7 (F-box and WD repeat domain containing 7)
- PRKCE (protein kinase C epsilon)
- SHROOM3 (shroom family member 3)
- AKR1C1 (aldo-keto reductase family 1 member C1)

Gene list: Flumatinib (mesylate)_AN3 CA
Flumatinib (mesylate) perturbation in AN3 CA cell line (Tahoe Therapeutics)
